# CPC004 MCF7 6H-phenolphthalein-10.0

Organism: Homo sapiens
Source: Enrichr library LINCS L1000 Chem Pert
Set type: genes differentially expressed after treatment with a drug or compound
Resource: https://clue.io/

Up-regulated or higher (62):
- GPC1 (glypican 1)
- C11orf71 (chromosome 11 open reading frame 71)
- KCND3 (potassium voltage-gated channel subfamily D member 3)
- C1QA (complement C1q A chain)
- C2orf72 (chromosome 2 open reading frame 72)
- RAD50 (RAD50 double strand break repair protein)
- MMP2 (matrix metallopeptidase 2)
- ARHGAP22 (Rho GTPase activating protein 22)
- HNF4G (hepatocyte nuclear factor 4 gamma)
- ZNF821 (zinc finger protein 821)
- ARHGAP28 (Rho GTPase activating protein 28)
- ANKRD12 (ankyrin repeat domain 12)
- OR2J3 (olfactory receptor family 2 subfamily J member 3)
- COL4A3 (collagen type IV alpha 3 chain)
- ASPN (asporin)
- AURKA (aurora kinase A)
- ENTREP3 (endosomal transmembrane epsin interactor 3)
- CDC42EP4 (CDC42 effector protein 4)
- DTNB (dystrobrevin beta)
- NQO2 (N-ribosyldihydronicotinamide:quinone dehydrogenase 2)
- CACTIN (cactin, spliceosome C complex subunit)
- CLN3 (CLN3 lysosomal/endosomal transmembrane protein, battenin)
- GRIK1 (glutamate ionotropic receptor kainate type subunit 1)
- NRXN2 (neurexin 2)
- USP14 (ubiquitin specific peptidase 14)
- C6orf47 (chromosome 6 open reading frame 47)
- CCR9 (C-C motif chemokine receptor 9)
- TBC1D1 (TBC1 domain family member 1)
- NPRL3 (NPR3 like, GATOR1 complex subunit)
- EP300 (EP300 lysine acetyltransferase)
- PPP2R5D (protein phosphatase 2 regulatory subunit B'delta)
- ABCC5 (ATP binding cassette subfamily C member 5)
- HNF4A (hepatocyte nuclear factor 4 alpha)
- CHP2 (calcineurin like EF-hand protein 2)
- ATP2B1 (ATPase plasma membrane Ca2+ transporting 1)
- IFT81 (intraflagellar transport 81)
- CD81 (CD81 molecule)
- LHCGR (luteinizing hormone/choriogonadotropin receptor)
- DSN1 (DSN1 component of MIS12 kinetochore complex)
- FOXM1 (forkhead box M1)
- IREB2 (iron responsive element binding protein 2)
- STUM (stum, mechanosensory transduction mediator homolog)
- GOLGA2 (golgin A2)
- ITCH (itchy E3 ubiquitin protein ligase)
- KLF9 (KLF transcription factor 9)
- AQP7 (aquaporin 7)
- LARP1 (La ribonucleoprotein 1, translational regulator)
- CASKIN2 (CASK interacting protein 2)
- PRCP (prolylcarboxypeptidase)
- CCND2 (cyclin D2)
- PPBP (pro-platelet basic protein)
- LOC440434
- ATN1 (atrophin 1)
- AMDHD2 (amidohydrolase domain containing 2)
- ZNF862 (zinc finger protein 862)
- GABRB3 (gamma-aminobutyric acid type A receptor subunit beta3)
- EPS8L1 (EPS8 signaling adaptor L1)
- CD209 (CD209 molecule)
- PTPN18 (protein tyrosine phosphatase non-receptor type 18)
- DPT (dermatopontin)
- KCNK5 (potassium two pore domain channel subfamily K member 5)
- NRG1 (neuregulin 1)

Down-regulated or lower (42):
- AFF1 (ALF transcription elongation factor 1)
- AGXT (alanine--glyoxylate aminotransferase)
- ALDH18A1 (aldehyde dehydrogenase 18 family member A1)
- ALDH6A1 (aldehyde dehydrogenase 6 family member A1)
- ARMH3 (armadillo like helical domain containing 3)
- ASMT (acetylserotonin O-methyltransferase)
- ATP6V0E1 (ATPase H+ transporting V0 subunit e1)
- ATXN7L1 (ataxin 7 like 1)
- BAHD1 (bromo adjacent homology domain containing 1)
- BEX4 (brain expressed X-linked 4)
- C6orf62 (chromosome 6 open reading frame 62)
- CCHCR1 (coiled-coil alpha-helical rod protein 1)
- CD7 (CD7 molecule)
- CDC42 (cell division cycle 42)
- CEP57 (centrosomal protein 57)
- EPB41L1 (erythrocyte membrane protein band 4.1 like 1)
- GABRP (gamma-aminobutyric acid type A receptor subunit pi)
- GAPDH (glyceraldehyde-3-phosphate dehydrogenase)
- HSPH1 (heat shock protein family H (Hsp110) member 1)
- ID2 (inhibitor of DNA binding 2)
- IGF2BP2 (insulin like growth factor 2 mRNA binding protein 2)
- LYRM1 (LYR motif containing 1)
- MELK (maternal embryonic leucine zipper kinase)
- NPEPL1 (aminopeptidase like 1)
- NT5DC2 (5'-nucleotidase domain containing 2)
- PCLAF (PCNA clamp associated factor)
- RFC2 (replication factor C subunit 2)
- RHOG (ras homolog family member G)
- SHB (SH2 domain containing adaptor protein B)
- ST7 (suppression of tumorigenicity 7)
- UBE2L6 (ubiquitin conjugating enzyme E2 L6)
- VIPAS39 (VPS33B interacting protein, apical-basolateral polarity regulator, spe-39 homolog)
- ZNF783 (zinc finger protein 783)
- ZNF787 (zinc finger protein 787)
- ZNF79 (zinc finger protein 79)
- ZNHIT2 (zinc finger HIT-type containing 2)
- ZNHIT3 (zinc finger HIT-type containing 3)
- ZNHIT6 (zinc finger HIT-type containing 6)
- ZSCAN12 (zinc finger and SCAN domain containing 12)
- ZSCAN16 (zinc finger and SCAN domain containing 16)
- ZYX (zyxin)
- ZZEF1 (zinc finger ZZ-type and EF-hand domain containing 1)
